amikacin-1618
Homo sapiens, Harmonizome dataset CMAP Signatures of Differentially Expressed Genes for Small Molecules

Set type: small molecule perturbation
Association: gene-small molecule associations by differential expression of gene following small molecule perturbation
Measurement: gene expression by microarray

Increased expression (99):
- ABCA11P (ATP binding cassette subfamily A member 11, pseudogene)
- ADPRM (ADP-ribose/CDP-alcohol diphosphatase, manganese dependent)
- ANKRD12 (ankyrin repeat domain 12)
- ANXA6 (annexin A6)
- ARFRP1 (ARF related protein 1)
- ARIH2 (ariadne RBR E3 ubiquitin protein ligase 2)
- ATM (ATM serine/threonine kinase)
- BCAP29 (B cell receptor associated protein 29)
- BCLAF1 (BCL2 associated transcription factor 1)
- BPNT2 (3'(2'), 5'-bisphosphate nucleotidase 2)
- BST1 (bone marrow stromal cell antigen 1)
- CALM3 (calmodulin 3)
- CAST (calpastatin)
- CBL (Cbl proto-oncogene)
- CBLL1 (Cbl proto-oncogene like 1)
- CBX6 (chromobox 6)
- CCNE2 (cyclin E2)
- CD164 (CD164 molecule)
- CHEK1 (checkpoint kinase 1)
- CITED2 (Cbp/p300 interacting transactivator with ED-rich tail 2)
- CNP (2',3'-cyclic nucleotide 3' phosphodiesterase)
- CNPY3 (canopy FGF signaling regulator 3)
- CRCP (CGRP receptor component)
- CSNK1G2 (casein kinase 1 gamma 2)
- CSPP1 (centrosome and spindle pole associated protein 1)
- DCTN4 (dynactin subunit 4)
- DDX31 (DEAD-box helicase 31)
- DERL2 (derlin 2)
- DIMT1 (DIM1 rRNA methyltransferase and ribosome maturation factor)
- DPYD (dihydropyrimidine dehydrogenase)
- DUS2 (dihydrouridine synthase 2)
- DUSP2 (dual specificity phosphatase 2)
- E2F1 (E2F transcription factor 1)
- EGR3 (early growth response 3)
- ERN2 (endoplasmic reticulum to nucleus signaling 2)
- FAM153A (family with sequence similarity 153 member A)
- FASTK (Fas activated serine/threonine kinase)
- FDX1 (ferredoxin 1)
- FH (fumarate hydratase)
- FRMD8 (FERM domain containing 8)
- GRK6 (G protein-coupled receptor kinase 6)
- HIRA (histone cell cycle regulator)
- HSPA4 (heat shock protein family A (Hsp70) member 4)
- IKZF1 (IKAROS family zinc finger 1)
- IVD (isovaleryl-CoA dehydrogenase)
- KPNA4 (karyopherin subunit alpha 4)
- MAGOH2P (mago homolog 2, pseudogene)
- MAN1A1 (mannosidase alpha class 1A member 1)
- MINDY3 (MINDY lysine 48 deubiquitinase 3)
- MLLT10 (MLLT10 histone lysine methyltransferase DOT1L cofactor)
- MSH3 (mutS homolog 3)
- MTRF1L (mitochondrial translation release factor 1 like)
- NACA4P (NACA family member 4, pseudogene)
- OGA (O-GlcNAcase)
- PAM (peptidylglycine alpha-amidating monooxygenase)
- PDCD4 (programmed cell death 4)
- PECAM1 (platelet and endothelial cell adhesion molecule 1)
- PIK3CG (phosphatidylinositol-4,5-bisphosphate 3-kinase catalytic subunit gamma)
- POLI (DNA polymerase iota)
- PPFIA1 (PPFI scaffold protein A1)
- PTBP3 (polypyrimidine tract binding protein 3)
- PTP4A1 (protein tyrosine phosphatase 4A1)
- RAD1 (RAD1 checkpoint DNA exonuclease)
- RAD17 (RAD17 checkpoint clamp loader component)
- RASSF4 (Ras association domain family member 4)
- RBM3 (RNA binding motif protein 3)
- RBMS1 (RNA binding motif single stranded interacting protein 1)
- RECQL4 (RecQ like helicase 4)
- RHOF (ras homolog family member F, filopodia associated)
- RIOK3 (RIO kinase 3)
- RP2 (RP2 activator of ARL3 GTPase)
- RPL7 (ribosomal protein L7)
- RPS6KB1 (ribosomal protein S6 kinase B1)
- RRP15 (ribosomal RNA processing 15 homolog)
- SLC25A40 (solute carrier family 25 member 40)
- SLK (STE20 like kinase)
- SMARCA5 (SNF2 related chromatin remodeling ATPase 5)
- SMIM7 (small integral membrane protein 7)
- SOD2 (superoxide dismutase 2)
- SPG7 (SPG7 matrix AAA peptidase subunit, paraplegin)
- SRSF11 (serine and arginine rich splicing factor 11)
- TAF1A (TATA-box binding protein associated factor, RNA polymerase I subunit A)
- TCN1 (transcobalamin 1)
- THTPA (thiamine triphosphatase)
- TPR (translocated promoter region, nuclear basket protein)
- UBE3A (ubiquitin protein ligase E3A)
- UBQLN4 (ubiquilin 4)
- USF2 (upstream transcription factor 2, c-fos interacting)
- VPS13D (vacuolar protein sorting 13 homolog D)
- WDR82 (WD repeat domain 82)
- YRDC (yrdC N6-threonylcarbamoyltransferase domain containing)
- ZC3H12A (zinc finger CCCH-type containing 12A)
- ZFYVE16 (zinc finger FYVE-type containing 16)
- ZMYM1 (zinc finger MYM-type containing 1)
- ZNF217 (zinc finger protein 217)
- ZNF419 (zinc finger protein 419)
- ZNF443 (zinc finger protein 443)
- ZNF652 (zinc finger protein 652)
- ZNRD2 (zinc ribbon domain containing 2)

Decreased expression (100):
- RAB1B (RAB1B, member RAS oncogene family)
- SELP (selectin P)
- RRP1 (ribosomal RNA processing 1)
- TRPV2 (transient receptor potential cation channel subfamily V member 2)
- UBE2NL (ubiquitin conjugating enzyme E2 N like (gene/pseudogene))
- WT1-AS (WT1 antisense RNA)
- CRADD (CARD and death domain containing adaptor protein)
- TMA16 (translation machinery associated 16 homolog)
- MAN2C1 (mannosidase alpha class 2C member 1)
- BAP1 (BRCA1 associated deubiquitinase 1)
- DDX54 (DEAD-box helicase 54)
- KATNIP (katanin interacting protein)
- SASH3 (SAM and SH3 domain containing 3)
- MUC3A (mucin 3A, cell surface associated)
- CHRNA6 (cholinergic receptor nicotinic alpha 6 subunit)
- MPP3 (MAGUK p55 scaffold protein 3)
- APOBR (apolipoprotein B receptor)
- PSKH1 (protein serine kinase H1)
- ZNF189 (zinc finger protein 189)
- VPS37B (VPS37B subunit of ESCRT-I)
- PIK3R5 (phosphoinositide-3-kinase regulatory subunit 5)
- ARAF (A-Raf proto-oncogene, serine/threonine kinase)
- BCL2L14 (BCL2 like 14)
- PAK1IP1 (PAK1 interacting protein 1)
- MBIP (MAP3K12 binding inhibitory protein 1)
- FGR (FGR proto-oncogene, Src family tyrosine kinase)
- LRCH3 (leucine rich repeats and calponin homology domain containing 3)
- RPL23AP32 (ribosomal protein L23a pseudogene 32)
- A1CF (APOBEC1 complementation factor)
- VPS39 (VPS39 subunit of HOPS complex)
- ATAD2B (ATPase family AAA domain containing 2B)
- TPCN1 (two pore segment channel 1)
- SIRT6 (sirtuin 6)
- CSNK2A2 (casein kinase 2 alpha 2)
- METTL1 (methyltransferase 1, tRNA methylguanosine)
- INPP5E (inositol polyphosphate-5-phosphatase E)
- LIMA1 (LIM domain and actin binding 1)
- GSTM1 (glutathione S-transferase mu 1)
- EGR2 (early growth response 2)
- RNH1 (ribonuclease/angiogenin inhibitor 1)
- IRF2 (interferon regulatory factor 2)
- STEAP3 (STEAP3 metalloreductase)
- DDIT3 (DNA damage inducible transcript 3)
- KIF3B (kinesin family member 3B)
- RAB4B (RAB4B, member RAS oncogene family)
- SPX (spexin hormone)
- PEX26 (peroxisomal biogenesis factor 26)
- ZNF692 (zinc finger protein 692)
- USB1 (U6 snRNA biogenesis phosphodiesterase 1)
- DCUN1D2 (defective in cullin neddylation 1 domain containing 2)
- TSPAN32 (tetraspanin 32)
- CD82 (CD82 molecule)
- MFSD12 (major facilitator superfamily domain containing 12)
- ARMC7 (armadillo repeat containing 7)
- UGDH (UDP-glucose 6-dehydrogenase)
- USP6 (ubiquitin specific peptidase 6)
- APEX2 (apurinic/apyrimidinic endodeoxyribonuclease 2)
- SLC2A4RG (SLC2A4 regulator)
- CYB561D2 (cytochrome b561 family member D2)
- NECTIN2 (nectin cell adhesion molecule 2)
- GNPDA1 (glucosamine-6-phosphate deaminase 1)
- TTC4 (tetratricopeptide repeat domain 4)
- TAF4B (TATA-box binding protein associated factor 4b)
- CAPN15 (calpain 15)
- HINFP (histone H4 transcription factor)
- MAD2L1BP (MAD2L1 binding protein)
- ITPKC (inositol-trisphosphate 3-kinase C)
- DECR2 (2,4-dienoyl-CoA reductase 2)
- ACP2 (acid phosphatase 2, lysosomal)
- WDR47 (WD repeat domain 47)
- XRCC2 (X-ray repair cross complementing 2)
- AMPD2 (adenosine monophosphate deaminase 2)
- KIAA0753 (KIAA0753)
- FMO4 (flavin containing dimethylaniline monoxygenase 4)
- MAPK10 (mitogen-activated protein kinase 10)
- PDXDC1 (pyridoxal dependent decarboxylase domain containing 1)
- MED24 (mediator complex subunit 24)
- IKZF5 (IKAROS family zinc finger 5)
- PNPLA6 (patatin like domain 6, lysophospholipase)
- PANK4 (pantothenate kinase 4 (inactive))
- CST3 (cystatin C)
- MAP3K11 (mitogen-activated protein kinase kinase kinase 11)
- CER1 (cerberus 1, DAN family BMP antagonist)
- SERTAD3 (SERTA domain containing 3)
- STXBP2 (syntaxin binding protein 2)
- LRRC37A3 (leucine rich repeat containing 37 member A3)
- FAAP24 (FA core complex associated protein 24)
- TUBA3C (tubulin alpha 3c)
- ERAL1 (Era like 12S mitochondrial rRNA chaperone 1)
- TMEM115 (transmembrane protein 115)
- TMEM53 (transmembrane protein 53)
- UPF3B (UPF3B regulator of nonsense mediated mRNA decay)
- NUP93 (nucleoporin 93)
- IL4R (interleukin 4 receptor)
- PHKG2 (phosphorylase kinase catalytic subunit gamma 2)
- TESK2 (testis associated actin remodelling kinase 2)
- ZW10 (zw10 kinetochore protein)
- SLC17A9 (solute carrier family 17 member 9)
- METTL22 (methyltransferase 22, Kin17 lysine)
- KRCC1 (lysine rich coiled-coil 1)
